Organism: Homo sapiens
Source: Harmonizome dataset Tahoe Therapeutics Tahoe 100M Perturbation Atlas
Set type: drug perturbation
Association: gene-drug perturbation associations by differential expression of gene following drug perturbation
Measurement: gene expression by RNA-seq

Increased expression (100):
- PDE4D (phosphodiesterase 4D)
- NALF1 (NALCN channel auxiliary factor 1)
- RPS6 (ribosomal protein S6)
- TENM1 (teneurin transmembrane protein 1)
- DCBLD2 (discoidin, CUB and LCCL domain containing 2)
- TEAD1 (TEA domain transcription factor 1)
- APP (amyloid beta precursor protein)
- HELZ (helicase with zinc finger)
- MAP3K2 (mitogen-activated protein kinase kinase kinase 2)
- PRRC2C (proline rich coiled-coil 2C)
- ARFGEF1 (ARF guanine nucleotide exchange factor 1)
- FAM13A (family with sequence similarity 13 member A)
- IMMP2L (inner mitochondrial membrane peptidase subunit 2)
- SGIP1 (SH3GL interacting endocytic adaptor 1)
- SLC2A3 (solute carrier family 2 member 3)
- MXI1 (MAX interactor 1, dimerization protein)
- SAMD12 (sterile alpha motif domain containing 12)
- NEK7 (NIMA related kinase 7)
- CD46 (CD46 molecule)
- MBNL2 (muscleblind like splicing regulator 2)
- PFKP (phosphofructokinase, platelet)
- DDX56 (DEAD-box helicase 56)
- NDRG1 (N-myc downstream regulated 1)
- ZNF638 (zinc finger protein 638)
- PDE10A (phosphodiesterase 10A)
- VCL (vinculin)
- HILPDA (hypoxia inducible lipid droplet associated)
- RBPJ (recombination signal binding protein for immunoglobulin kappa J region)
- NUP58 (nucleoporin 58)
- ITPR2 (inositol 1,4,5-trisphosphate receptor type 2)
- OGA (O-GlcNAcase)
- PGK1 (phosphoglycerate kinase 1)
- TUSC3 (tumor suppressor candidate 3)
- CARD16 (caspase recruitment domain family member 16)
- KRIT1 (KRIT1 ankyrin repeat containing)
- ARHGAP5 (Rho GTPase activating protein 5)
- KIF1B (kinesin family member 1B)
- TMEM39A (transmembrane protein 39A)
- RBM15 (RNA binding motif protein 15)
- MKLN1 (muskelin 1)
- SCAPER (S-phase cyclin A associated protein in the ER)
- ITGA6 (integrin subunit alpha 6)
- PPFIA1 (PPFI scaffold protein A1)
- PAPOLA (poly(A) polymerase alpha)
- PHIP (PHIP subunit of CUL4-Ring ligase complex)
- IGF2R (insulin like growth factor 2 receptor)
- SEC31A (SEC31 homolog A, COPII component)
- H1-0 (H1.0 linker histone)
- HSPA9 (heat shock protein family A (Hsp70) member 9)
- NUCKS1 (nuclear casein kinase and cyclin dependent kinase substrate 1)
- TANC2 (tetratricopeptide repeat, ankyrin repeat and coiled-coil containing 2)
- PPARD (peroxisome proliferator activated receptor delta)
- HMGA2 (high mobility group AT-hook 2)
- FLNB (filamin B)
- AHI1 (Abelson helper integration site 1)
- IRS2 (insulin receptor substrate 2)
- PRRC2B (proline rich coiled-coil 2B)
- MAP1B (microtubule associated protein 1B)
- RARS1 (arginyl-tRNA synthetase 1)
- H3-3B (H3.3 histone B)
- RNMT (RNA guanine-7 methyltransferase)
- DARS1 (aspartyl-tRNA synthetase 1)
- DST (dystonin)
- RPL5 (ribosomal protein L5)
- ADAM17 (ADAM metallopeptidase domain 17)
- RUNX1 (RUNX family transcription factor 1)
- PCDH7 (protocadherin 7)
- EIF3B (eukaryotic translation initiation factor 3 subunit B)
- TXNIP (thioredoxin interacting protein)
- RAB7A (RAB7A, member RAS oncogene family)
- MIS18BP1 (MIS18 binding protein 1)
- PER2 (period circadian regulator 2)
- PIK3C2A (phosphatidylinositol-4-phosphate 3-kinase catalytic subunit type 2 alpha)
- NDUFS4 (NADH:ubiquinone oxidoreductase subunit S4)
- R3HDM1 (R3H domain containing 1)
- ZMYND8 (zinc finger MYND-type containing 8)
- SNTB1 (syntrophin beta 1)
- NFAT5 (nuclear factor of activated T cells 5)
- EXT1 (exostosin glycosyltransferase 1)
- AGO3 (argonaute RISC catalytic component 3)
- PHC3 (polyhomeotic homolog 3)
- MYO1D (myosin ID)
- XPO1 (exportin 1)
- TAOK1 (TAO kinase 1)
- BTBD9 (BTB domain containing 9)
- ICE1 (interactor of little elongation complex ELL subunit 1)
- PTK2 (protein tyrosine kinase 2)
- CD47 (CD47 molecule)
- RPS27A (ribosomal protein S27a)
- ZC3H15 (zinc finger CCCH-type containing 15)
- COPB1 (coat protein complex I subunit beta 1)
- ABTB2 (ankyrin repeat and BTB domain containing 2)
- CRIM1 (cysteine rich transmembrane BMP regulator 1)
- NAP1L4 (nucleosome assembly protein 1 like 4)
- CEP95 (centrosomal protein 95)
- KMT2E (lysine methyltransferase 2E (inactive))
- RLF (RLF zinc finger)
- TBL1XR1 (TBL1X/Y related 1)
- CD2AP (CD2 associated protein)
- USP15 (ubiquitin specific peptidase 15)

Decreased expression (100):
- FN1 (fibronectin 1)
- LAMB3 (laminin subunit beta 3)
- HSP90B1 (heat shock protein 90 beta family member 1)
- KYNU (kynureninase)
- FNDC3B (fibronectin type III domain containing 3B)
- SEMA3C (semaphorin 3C)
- ITGA2 (integrin subunit alpha 2)
- TXNRD1 (thioredoxin reductase 1)
- KRT17 (keratin 17)
- GRB10 (growth factor receptor bound protein 10)
- PARD3 (par-3 family cell polarity regulator)
- LMO7 (LIM domain 7)
- LAMC2 (laminin subunit gamma 2)
- MGAT5 (alpha-1,6-mannosylglycoprotein 6-beta-N-acetylglucosaminyltransferase)
- CEMIP (cell migration inducing hyaluronidase 1)
- PTPRM (protein tyrosine phosphatase receptor type M)
- MYO1E (myosin IE)
- MAP4K4 (mitogen-activated protein kinase kinase kinase kinase 4)
- SMURF1 (SMAD specific E3 ubiquitin protein ligase 1)
- CHD1 (chromodomain helicase DNA binding protein 1)
- MDM2 (MDM2 proto-oncogene)
- VIM (vimentin)
- HERC4 (HECT and RLD domain containing E3 ubiquitin protein ligase 4)
- ATP2C2 (ATPase secretory pathway Ca2+ transporting 2)
- ATOSA (atos homolog A)
- EZR (ezrin)
- CD44 (CD44 molecule (IN blood group))
- FMNL2 (formin like 2)
- BZW1 (basic leucine zipper and W2 domains 1)
- ENO1 (enolase 1)
- HSPA5 (heat shock protein family A (Hsp70) member 5)
- TJP1 (tight junction protein 1)
- QKI (QKI, KH domain containing RNA binding)
- ASPH (aspartate beta-hydroxylase)
- SOD2 (superoxide dismutase 2)
- SAMD4A (sterile alpha motif domain containing 4A)
- IFIT2 (interferon induced protein with tetratricopeptide repeats 2)
- AK1 (adenylate kinase 1)
- CUX1 (cut like homeobox 1)
- MUC16 (mucin 16, cell surface associated)
- CD55 (CD55 molecule (Cromer blood group))
- MCL1 (MCL1 apoptosis regulator, BCL2 family member)
- RBMS3 (RNA binding motif single stranded interacting protein 3)
- TMSB10 (thymosin beta 10)
- ACTG1 (actin gamma 1)
- BTG1 (BTG anti-proliferation factor 1)
- IGFBP3 (insulin like growth factor binding protein 3)
- POTEF (POTE ankyrin domain family member F)
- IFIT3 (interferon induced protein with tetratricopeptide repeats 3)
- PATJ (PATJ crumbs cell polarity complex component)
- ARIH1 (ariadne RBR E3 ubiquitin protein ligase 1)
- SMAD3 (SMAD family member 3)
- MAST4 (microtubule associated serine/threonine kinase family member 4)
- ZBTB20 (zinc finger and BTB domain containing 20)
- AKAP12 (A-kinase anchoring protein 12)
- MMAB (metabolism of cobalamin associated B)
- KLHL24 (kelch like family member 24)
- SBF2 (SET binding factor 2)
- HNRNPC (heterogeneous nuclear ribonucleoprotein C)
- TNPO1 (transportin 1)
- LRRFIP1 (LRR binding FLII interacting protein 1)
- ZC3HAV1 (zinc finger CCCH-type containing, antiviral 1)
- GPRC5A (G protein-coupled receptor class C group 5 member A)
- ZMYM2 (zinc finger MYM-type containing 2)
- JUN (Jun proto-oncogene, AP-1 transcription factor subunit)
- SVIL (supervillin)
- JUP (junction plakoglobin)
- TBC1D8 (TBC1 domain family member 8)
- RAI14 (retinoic acid induced 14)
- KTN1 (kinectin 1)
- RRBP1 (ribosome binding protein 1)
- RNF145 (ring finger protein 145)
- STRN3 (striatin 3)
- KIF13B (kinesin family member 13B)
- MSN (moesin)
- ZKSCAN1 (zinc finger with KRAB and SCAN domains 1)
- TBC1D22A (TBC1 domain family member 22A)
- ESYT2 (extended synaptotagmin 2)
- UGCG (UDP-glucose ceramide glucosyltransferase)
- EPS8 (EGFR pathway substrate 8, signaling adaptor)
- CEACAM5 (CEA cell adhesion molecule 5)
- ANXA2 (annexin A2)
- OSMR (oncostatin M receptor)
- NCOR2 (nuclear receptor corepressor 2)
- CYRIB (CYFIP related Rac1 interactor B)
- SETD5 (SET domain containing 5)
- ARHGEF4 (Rho guanine nucleotide exchange factor 4)
- BMAL2 (basic helix-loop-helix ARNT like 2)
- LSAMP (limbic system associated membrane protein)
- RICTOR (RPTOR independent companion of MTOR complex 2)
- EIF4G2 (eukaryotic translation initiation factor 4 gamma 2)
- IGF2 (insulin like growth factor 2)
- P4HA1 (prolyl 4-hydroxylase subunit alpha 1)
- MED13 (mediator complex subunit 13)
- F3 (coagulation factor III, tissue factor)
- RPL31 (ribosomal protein L31)
- B2M (beta-2-microglobulin)
- DOCK5 (dedicator of cytokinesis 5)
- NHSL1 (NHS like 1)
- DENND4A (DENN domain containing 4A)

Set: Hydroxyurea_NCI-H2122
Hydroxyurea perturbation in NCI-H2122 cell line (Tahoe Therapeutics)
